etiocholanolone
Homo sapiens, DSigDB

Evidence: expression signature from Connectivity Map microarrays

Up in HL60 cells (1):
- ABCA1 (ATP binding cassette subfamily A member 1)

Down in PC3 cells (3):
TMPO, TAF9B, TRMT2B

Up in PC3 cells (2):
KAT6A, LINC00273
